Organism: Homo sapiens
Source: Enrichr library LINCS L1000 Chem Pert Consensus Sigs
Set type: genes differentially expressed after treatment with a drug or compound
Resource: https://maayanlab.cloud/sigcom-lincs/#/Download

Up-regulated or higher (246):
ABCC3, ABLIM1, ACKR3, ACSL1, ACYP2, ADAM28, ADH1B, AGTR1, AHNAK2, ALDH1A1, ALDH1L1, ALDH5A1, AMACR, ANXA1, APOD, ARL4A, ARMCX2, ATP2A2, ATP5MC2, ATR, BACE2, BACH2, BEX4, BHLHE41, BMP7,
BPHL, BSCL2, C5AR1, CACNA1D, CAMK2N1, CAST, CD14, CD163, CD36, CDK14, CDO1, CEACAM5, CFD, CHL1, CLU, CNR1, COLEC12, CORO1A, CP, CPA3, CPD, CPE, CRISP3, CRYAB, CTSG,
CYBA, CYP4F3, DCLK1, DKK1, DKK3, DNAJA3, DNAJC12, DOCK9, DYNC2LI1, EFNA1, ENPP1, ERBIN, EZR, F13A1, F5, FA2H, FABP4, FABP5, FAIM, FAM3C, FANCL, FGB, FGF13, FKBP11, G0S2,
GATM, GBP2, GLUL, GNAL, GNAS, GPR37, GPR88, GPRC5B, GPX3, GRB7, GSE1, GSTK1, GULP1, HBB, HEBP2, HNRNPF, HOXC6, HTATIP2, HTRA1, IL1RN, IMPDH2, INHBB, IQCK, IRS2, JADE2,
KANK1, KCND3, KRT7, LBP, LEPR, LMO2, LMO3, LXN, LYPD1, LYPD3, MAF, MAFB, MAN1C1, MAOA, MAP3K5, MAP7, MAPK13, MARCKS, MCOLN1, MGLL, MGP, MINDY1, MIPEP, MMD, MORC4,
MRPL19, MTUS1, MUC5AC, MYBPC1, MYH10, MYOF, NCOA1, NCOA2, NDN, NFAT5, NFATC3, NPAS2, NPIPB3, NPL, NPY1R, NR2F6, NRCAM, NTS, OXTR, P4HTM, PALMD, PBX1, PDE10A, PEG3, PELI1,
PERP, PHIP, PIK3C2B, PKIA, PLAAT3, PLBD1, PLCG2, PLTP, PLXDC1, PPP1R9A, PPP3CA, PRKACB, PRKAR2B, PRKDC, PROS1, PTGIS, PTPN13, PTPRZ1, RAB40B, RARRES1, RASA4, RBP1, REEP1, REXO2, RGS5,
RRAGD, S100A12, S100A7, S100A8, S100A9, S100P, SCGB2A2, SCRN1, SELENOP, SERPINA3, SERPINB3, SERPINB4, SKAP2, SLC1A1, SLC2A10, SLN, SMC1A, SOBP, SORBS1, SORL1, SPARCL1, SPG11, SPON2, SPRR3, ST6GALNAC2,
STAB1, SYCP2, SYT17, TACSTD2, TBL1X, TCN1, TF, TFF1, TGM2, THBS3, THBS4, TIMM9, TIMP4, TLE4, TLR4, TM4SF4, TMT1A, TNFSF10, TP63, TPBG, TPD52L1, TRAPPC6A, TRIM29, TRIM9, TST,
TUBB2A, TXNIP, UPK1B, UXT, VCAN, VPS28, VSIG4, VWF, WASHC4, WDR19, WSB1, ZBTB38, ZDHHC11, ZFHX4, ZHX2, ZNF117, ZNF185, ZNF665, ZNF83, ZNF93, ZSCAN18

Down-regulated or lower (249):
PRR16, CD320, HMGCS1, CDC42EP3, PLAUR, DPYSL2, FABP1, SMYD3, COL6A3, KDM5D, SMS, STC2, KCTD9, ADAM12, LRRC19, PDZRN3, NR4A1, SLC26A2, TNFAIP3, STK38L, NKX3-1, CD2, RAD51AP1, CXCL13, ALOX15B,
CLIC5, PKM, EIF1AY, CCL20, MXRA7, NQO1, PGAM1, FLNA, LAPTM4B, TSPAN7, LGALS2, HCCS, FOXA2, FOSB, ITPRID2, HSPA8, RNF114, PGC, CYB5A, GGCT, SCML1, GSTP1, MMP11, TNS3, DNAJC15,
APMAP, SGCB, FERMT2, ATF3, FOLR1, TNFRSF10B, PTGER4, SLC47A1, CPM, VEGFA, CDH2, SFTPB, CEMIP2, PSMF1, STC1, CD177, UBB, NBL1, SMCO4, NDRG1, PRR5L, IL2RG, HPGD, PTGS2, AHCYL2,
PSMA6, STAM, KRT18, NDNF, CSRP2, PLAGL2, CSNK2A1, STAT1, GLIPR1, GGH, PLS3, ORM1, TPM2, OLFM4, BMP2, CEMIP, NGDN, TNIP1, EXT1, DCP2, DDX3Y, INHBA, RNF167, CXCL8, GPA33,
ID1, WFDC2, NKG7, KRT81, PTGDR, FOXD1, PANX1, LSM1, FASTKD5, PPP2R5E, GZMA, SORBS2, OLR1, RCAN1, TFRC, CCN2, LGR5, SLC2A3, G6PD, AKT3, DSP, GATA6, MYO1B, LCP1, GPRC5A,
BIRC3, LIF, MICAL2, CAVIN1, DACT1, MS4A12, GLS, MTMR2, GADD45B, IFITM3, SDC4, LMCD1, NREP, PMP22, CYCS, IDI1, VIL1, PTK2, SUPV3L1, PSMD10, HPCAL1, COL6A2, KLF10, SERPINA1, SCNN1A,
ACAA1, DNAJA1, SLC26A3, IL32, ARF6, SERPINE1, PRPS2, CHORDC1, DLX2, SLC17A7, GBP1, PDLIM2, TPSB2, AFP, OLFML2A, CD27, JMJD6, SATB2, MAPRE1, IDO1, ANPEP, CRYBG1, IARS2, MAD2L1, P2RY14,
NR2F1, IL7R, RNF138, AKAP8L, FAM171A1, E2F2, LIMCH1, CXCL11, MED17, SCML2, ADAMDEC1, FSD1, MPC2, CCL8, TOX, STX1A, IFI44, SLC39A14, UBE2E3, EAPP, HACD1, VCL, TGFB1I1, IGFBP3, STK17A,
AOC1, SLC20A1, TGFBI, AQP8, SFRP4, DHCR24, PCK1, FOSL1, TNFAIP6, MT1E, NPR3, TCF21, CCN1, PRF1, CCL5, LGALS9, LRRC17, COL11A1, TBXA2R, SNRPB, HERPUD1, ENAH, FKBP14, RAB5IF, SERPINE2,
CA4, DHRS2, VDR, MAX, DNTT, PRSS12, ZG16, ZBTB18, UGT2A3, TPSAB1, COL5A2, CSRP1, HSD11B2, HBS1L, IFI44L, NKX2-1, P3H2, SRGN, AKR7A2, SGPP1, CALML4, P4HA1, GNA11, SCGB1A1

Set: Phenazopyridine
